CPC001 VCAP 24H-fk 888-10.0
Homo sapiens, Enrichr library LINCS L1000 Chem Pert

Set type: genes differentially expressed after treatment with a drug or compound
Resource: https://clue.io/

Up-regulated or higher (22):
- AGL (amylo-alpha-1,6-glucosidase and 4-alpha-glucanotransferase)
- ALDH18A1 (aldehyde dehydrogenase 18 family member A1)
- ASRGL1 (asparaginase and isoaspartyl peptidase 1)
- CACYBP (calcyclin binding protein)
- CALM1 (calmodulin 1)
- CBLL1 (Cbl proto-oncogene like 1)
- CDKN2D (cyclin dependent kinase inhibitor 2D)
- CROCC (ciliary rootlet coiled-coil, rootletin)
- CYP2W1 (cytochrome P450 family 2 subfamily W member 1)
- DSG2 (desmoglein 2)
- EID1 (EP300 interacting inhibitor of differentiation 1)
- FZD1 (frizzled class receptor 1)
- IDH2 (isocitrate dehydrogenase (NADP(+)) 2)
- LMF2 (lipase maturation factor 2)
- MNAT1 (MNAT1 component of CDK activating kinase)
- NOTCH1 (notch receptor 1)
- PAK4 (p21 (RAC1) activated kinase 4)
- RBM15B (RNA binding motif protein 15B)
- SNCA (synuclein alpha)
- STX1A (syntaxin 1A)
- ZWILCH (zwilch kinetochore protein)
- ZWINT (ZW10 interacting kinetochore protein)

Down-regulated or lower (7):
APOA1, HAVCR1, HNF4A, LDB3, NUDT7, TLE6, USP7
